Gemcitabine_NCI-H661
Homo sapiens, Harmonizome dataset Tahoe Therapeutics Tahoe 100M Perturbation Atlas

Gemcitabine perturbation in NCI-H661 cell line (Tahoe Therapeutics)

Set type: drug perturbation
Association: gene-drug perturbation associations by differential expression of gene following drug perturbation
Measurement: gene expression by RNA-seq

Increased expression (100):
COL11A1, HDAC9, COL3A1, HSPA5, PCLO, CALR, HNRNPA2B1, TENM3, PARD3B, SEMA3C, HSP90B1, SEMA3A, CADM2, UACA, COL5A2, ANK2, HNRNPC, LDHA, DST, ZEB2, CDH19, ADGRL2, KDM3A, FNDC3B, ADGRV1,
UTRN, ERBB4, CDH6, NCAM2, TRPS1, APLP2, TJP1, SRRM2, USP34, HSP90AB1, CHD1, ANKRD33B, RALGAPA1, PRKDC, IGF2BP3, YWHAE, MED13L, HIVEP2, PSME4, DYRK1A, SPAG9, GULP1, NHSL1, SLIT2, SAMD4A,
HMCN1, RIMS2, HS3ST5, XPO1, JMJD1C, SPIDR, SREBF2, RAPGEF2, ADGRL3, YWHAG, ARB2A, HNRNPR, PHF21A, PCBP2, SOX5, IFRD1, YWHAZ, ERBIN, PDIA6, IRF2BP2, CSNK1A1, TPR, HNRNPA1, NFIB, HECTD1,
NFE2L1, ITSN2, JUN, THBS1, LAMC1, PRRC2C, PLOD2, SKIL, MACF1, PICALM, RASAL2, NTM, SEMA3D, GPC4, DDIT4, ARID1B, PPP1R15A, ITGB1, EIF4G3, WWOX, HSPA9, RPS3, WWC2, SPTBN1, ZFAND3

Decreased expression (100):
- PTMA (prothymosin alpha)
- VIM (vimentin)
- ATP5F1B (ATP synthase F1 subunit beta)
- GAPDH (glyceraldehyde-3-phosphate dehydrogenase)
- RPS16 (ribosomal protein S16)
- TOP2A (DNA topoisomerase II alpha)
- TPT1 (tumor protein, translationally-controlled 1)
- MDK (midkine)
- CENPE (centromere protein E)
- ACTG1 (actin gamma 1)
- PNISR (PNN interacting serine and arginine rich protein)
- G2E3 (G2/M-phase specific E3 ubiquitin protein ligase)
- EMP1 (epithelial membrane protein 1)
- RIGI (RNA sensor RIG-I)
- CAVIN1 (caveolae associated protein 1)
- VCL (vinculin)
- LUC7L3 (LUC7 like 3 pre-mRNA splicing factor)
- NUCKS1 (nuclear casein kinase and cyclin dependent kinase substrate 1)
- RPL35A (ribosomal protein L35a)
- RPL7A (ribosomal protein L7a)
- CKAP5 (cytoskeleton associated protein 5)
- RPL31 (ribosomal protein L31)
- SLC5A3 (solute carrier family 5 member 3)
- ZC3H15 (zinc finger CCCH-type containing 15)
- CENPF (centromere protein F)
- CALU (calumenin)
- RPS10 (ribosomal protein S10)
- RPS29 (ribosomal protein S29)
- RPS24 (ribosomal protein S24)
- RPLP2 (ribosomal protein lateral stalk subunit P2)
- RPL37 (ribosomal protein L37)
- TPM1 (tropomyosin 1)
- S100A10 (S100 calcium binding protein A10)
- PGAP1 (post-GPI attachment to proteins inositol deacylase 1)
- SLC25A5 (solute carrier family 25 member 5)
- TMSB10 (thymosin beta 10)
- RPS21 (ribosomal protein S21)
- H1-4 (H1.4 linker histone, cluster member)
- KHDRBS1 (KH RNA binding domain containing, signal transduction associated 1)
- TAF1D (TATA-box binding protein associated factor, RNA polymerase I subunit D)
- MCTP1 (multiple C2 and transmembrane domain containing 1)
- SIK2 (salt inducible kinase 2)
- CTNNA3 (catenin alpha 3)
- ADNP (activity dependent neuroprotector homeobox)
- RPS27A (ribosomal protein S27a)
- GPC3 (glypican 3)
- TPX2 (TPX2 microtubule nucleation factor)
- RPL38 (ribosomal protein L38)
- TBCA (tubulin folding cofactor A)
- ADAM9 (ADAM metallopeptidase domain 9)
- HMGN3 (high mobility group nucleosomal binding domain 3)
- CAP1 (cyclase associated actin cytoskeleton regulatory protein 1)
- RPS15 (ribosomal protein S15)
- ACTR3 (actin related protein 3)
- HMGA1 (high mobility group AT-hook 1)
- CALM3 (calmodulin 3)
- RHEB (Ras homolog, mTORC1 binding)
- VAPA (VAMP associated protein A)
- ZBTB20 (zinc finger and BTB domain containing 20)
- CKAP2 (cytoskeleton associated protein 2)
- QKI (QKI, KH domain containing RNA binding)
- PFN1 (profilin 1)
- LYST (lysosomal trafficking regulator)
- NCAPD2 (non-SMC condensin I complex subunit D2)
- GNB1 (G protein subunit beta 1)
- RPL9 (ribosomal protein L9)
- SEPTIN10 (septin 10)
- WSB1 (WD repeat and SOCS box containing 1)
- H1-0 (H1.0 linker histone)
- NAP1L4 (nucleosome assembly protein 1 like 4)
- FLNB (filamin B)
- TXNRD1 (thioredoxin reductase 1)
- FNBP4 (formin binding protein 4)
- RPL34 (ribosomal protein L34)
- MYL12B (myosin light chain 12B)
- TCEA1 (transcription elongation factor A1)
- PRR11 (proline rich 11)
- NRG1 (neuregulin 1)
- MIS18BP1 (MIS18 binding protein 1)
- ST13 (ST13 Hsp70 interacting protein)
- PCDH17 (protocadherin 17)
- KPNB1 (karyopherin subunit beta 1)
- ATP5MC2 (ATP synthase membrane subunit c locus 2)
- MYADM (myeloid associated differentiation marker)
- PLEKHG1 (pleckstrin homology and RhoGEF domain containing G1)
- SRSF11 (serine and arginine rich splicing factor 11)
- SIPA1L3 (signal induced proliferation associated 1 like 3)
- ARHGAP15 (Rho GTPase activating protein 15)
- IQGAP1 (IQ motif containing GTPase activating protein 1)
- WDR33 (WD repeat domain 33)
- SMC4 (structural maintenance of chromosomes 4)
- ARFGEF2 (ARF guanine nucleotide exchange factor 2)
- CENATAC (centrosomal AT-AC splicing factor)
- UGCG (UDP-glucose ceramide glucosyltransferase)
- S100A6 (S100 calcium binding protein A6)
- ARID4B (AT-rich interaction domain 4B)
- PKP4 (plakophilin 4)
- RPS25 (ribosomal protein S25)
- URI1 (URI1 prefoldin like chaperone)
- USP3 (ubiquitin specific peptidase 3)
